Organism: Homo sapiens
Source: Harmonizome dataset Tahoe Therapeutics Tahoe 100M Perturbation Atlas
Set type: drug perturbation
Association: gene-drug perturbation associations by differential expression of gene following drug perturbation
Measurement: gene expression by RNA-seq

Increased expression (100):
- GAPDH (glyceraldehyde-3-phosphate dehydrogenase)
- IGFBP3 (insulin like growth factor binding protein 3)
- ERO1A (endoplasmic reticulum oxidoreductase 1 alpha)
- B2M (beta-2-microglobulin)
- EIF1 (eukaryotic translation initiation factor 1)
- UBC (ubiquitin C)
- PABPC1 (poly(A) binding protein cytoplasmic 1)
- TMSB4X (thymosin beta 4 X-linked)
- APOL1 (apolipoprotein L1)
- FNDC3B (fibronectin type III domain containing 3B)
- APLP2 (amyloid beta precursor like protein 2)
- LDHA (lactate dehydrogenase A)
- HSP90AA1 (heat shock protein 90 alpha family class A member 1)
- HSP90AB1 (heat shock protein 90 alpha family class B member 1)
- ENO1 (enolase 1)
- SPTBN1 (spectrin beta, non-erythrocytic 1)
- KRT19 (keratin 19)
- ITGB1 (integrin subunit beta 1)
- TXNIP (thioredoxin interacting protein)
- LCN2 (lipocalin 2)
- FTL (ferritin light chain)
- S100A6 (S100 calcium binding protein A6)
- HSP90B1 (heat shock protein 90 beta family member 1)
- LOC102724023 (glutamine amidotransferase class 1 domain containing 3B)
- NAMPT (nicotinamide phosphoribosyltransferase)
- P4HA1 (prolyl 4-hydroxylase subunit alpha 1)
- MT1X (metallothionein 1X)
- HMGA1 (high mobility group AT-hook 1)
- VIM (vimentin)
- LAMB3 (laminin subunit beta 3)
- ITGA2 (integrin subunit alpha 2)
- ATP1B1 (ATPase Na+/K+ transporting subunit beta 1)
- RPLP0 (ribosomal protein lateral stalk subunit P0)
- SERPINA1 (serpin family A member 1)
- ANXA2 (annexin A2)
- PKM (pyruvate kinase M1/2)
- RPL19 (ribosomal protein L19)
- SYNE2 (spectrin repeat containing nuclear envelope protein 2)
- HLA-E (major histocompatibility complex, class I, E)
- PRRC2C (proline rich coiled-coil 2C)
- LOC112694756 (uncharaterized LOC112694756)
- MYH9 (myosin heavy chain 9)
- SMAD3 (SMAD family member 3)
- IFIT3 (interferon induced protein with tetratricopeptide repeats 3)
- KTN1 (kinectin 1)
- TGM2 (transglutaminase 2)
- FTH1 (ferritin heavy chain 1)
- PGK1 (phosphoglycerate kinase 1)
- RACK1 (receptor for activated C kinase 1)
- HLA-A (major histocompatibility complex, class I, A)
- PARP14 (poly(ADP-ribose) polymerase family member 14)
- COXFA4L3 (cytochrome c oxidase associated subunit FA4L3)
- HNRNPA1 (heterogeneous nuclear ribonucleoprotein A1)
- PDIA3 (protein disulfide isomerase family A member 3)
- RPLP1 (ribosomal protein lateral stalk subunit P1)
- MT2A (metallothionein 2A)
- STAT1 (signal transducer and activator of transcription 1)
- SP100 (SP100 nuclear body protein)
- ADAM9 (ADAM metallopeptidase domain 9)
- HDAC9 (histone deacetylase 9)
- ASPH (aspartate beta-hydroxylase)
- MT1E (metallothionein 1E)
- S100A10 (S100 calcium binding protein A10)
- HIF1A (hypoxia inducible factor 1 subunit alpha)
- IGF2BP2 (insulin like growth factor 2 mRNA binding protein 2)
- ALCAM (activated leukocyte cell adhesion molecule)
- EREG (epiregulin)
- RPL23 (ribosomal protein L23)
- SLC38A1 (solute carrier family 38 member 1)
- RNF213 (ring finger protein 213)
- FAM13A (family with sequence similarity 13 member A)
- SPATS2L (spermatogenesis associated serine rich 2 like)
- KMT2E (lysine methyltransferase 2E (inactive))
- NRIP1 (nuclear receptor interacting protein 1)
- IFIT2 (interferon induced protein with tetratricopeptide repeats 2)
- TNIP1 (TNFAIP3 interacting protein 1)
- KPNB1 (karyopherin subunit beta 1)
- EPCAM (epithelial cell adhesion molecule)
- NPM1 (nucleophosmin 1)
- RBPJ (recombination signal binding protein for immunoglobulin kappa J region)
- MACC1 (MET transcriptional regulator MACC1)
- TFPI2 (tissue factor pathway inhibitor 2)
- OPTN (optineurin)
- ARRDC3 (arrestin domain containing 3)
- MBNL1 (muscleblind like splicing regulator 1)
- IL6ST (interleukin 6 cytokine family signal transducer)
- CD2AP (CD2 associated protein)
- RPS8 (ribosomal protein S8)
- RPL34 (ribosomal protein L34)
- PTMA (prothymosin alpha)
- PTPN14 (protein tyrosine phosphatase non-receptor type 14)
- TAGLN2 (transgelin 2)
- NR3C1 (nuclear receptor subfamily 3 group C member 1)
- FAM107B (family with sequence similarity 107 member B)
- LGALS3 (galectin 3)
- SFTPA2 (surfactant protein A2)
- DSTN (destrin, actin depolymerizing factor)
- RPS3 (ribosomal protein S3)
- LRRFIP1 (LRR binding FLII interacting protein 1)
- RIOK3 (RIO kinase 3)

Decreased expression (100):
TMSB10, NCKAP5, PLAT, RPS29, MAML2, CD55, FUT8, FLNB, HMGA2, PDLIM5, NT5C2, SLCO3A1, BCAT1, RPL31, TPT1, AHNAK2, NABP1, RPLP2, TBC1D22A, SLC6A14, MMP14, HNRNPH1, WSB1, RPL37A, PADI1,
DST, EGR1, CEMIP, RPL36A, CLDN4, SLC7A11, THSD4, ADAM8, ITGB4, RPL38, ENO2, ARHGAP32, SMURF2, FMNL2, IGF1R, SLC4A4, PSD3, NECTIN2, QSOX1, GOLGA8A, RPL36, AFDN, RHOB, OBSCN, OSBPL3,
FBXO34, PRMT2, HIVEP3, SDK1, SESTD1, MCU, SLC16A3, MUC4, ZC3HAV1, PLS3, ITGA3, RPS23, DLC1, RFLNA, CATSPERB, C6orf132, KRT86, PARD3, PLCB4, MNMIP1, MBOAT2, CFAP73, SDC1, ARHGAP23, PICALM,
CFAP20DC, PLEC, UTRN, S100P, FA2H, IER5, NBEAL1, CMIP, TNS4, KDM4B, GRB7, DIP2A, ASAP2, NSD2, LRRC8A, GREB1L, SLC12A6, INTS6, CDK13, RASA2, SCD, PPP2R2C, ZMYM2, SPAG9, KCNK6

Set: LY-2584702 (tosylate salt)_CFPAC-1
LY-2584702 (tosylate salt) perturbation in CFPAC-1 cell line (Tahoe Therapeutics)
